Gene set: TEAD3
Species: Homo sapiens
Database: Harmonizome dataset CM4AI KOLF21J CRISPRi Gene Perturbation Atlas
Description: TEA domain family member 3. This gene product is a member of the transcriptional enhancer factor (TEF) family of transcription factors, which contain the TEA/ATTS DNA-binding domain. It is predominantly expressed in the placenta and is involved in the transactivation of the chorionic somatomammotropin-B gene enhancer. Translation of this protein is initiated at a non-AUG (AUA) start codon. [provided by RefSeq, Jul 2008] (NCBI Entrez Gene Database, 7005)
Set type: gene perturbation
Association: gene-gene perturbation associations by differential expression of gene A following perturbation of gene B
Measurement: gene expression by RNA-seq

Increased expression (241):
OR2A25, SERPINA11, ENTHD1, PLIN1, NXPH3, MGAM2, OR2A42, UGT1A8, PKP1, TMEM151A, HES7, DUXB, OR52H1, DPF3, TBX20, SYCP2, PLVAP, HLF, HRH4, FGF23, DNAJC5B, OR1I1, COLEC10, GSTM5, WT1,
FETUB, FABP12, ACVRL1, LGI1, HBB, FAM216B, ATOH8, AVP, PRDM12, LUZP4, AIPL1, UBA7, TMEM217, DMRTC1B, LRG1, CCL3L3, GYPB, ADAD2, KCNRG, C11orf87, BHLHE40, F7, TNFRSF4, LDHC, ISM2,
SYT15B, TMIGD1, TMPRSS7, IGSF22, PAPOLB, BDKRB1, TSPAN8, GPR37L1, GCSAM, IMPG1, TBX10, RHCE, MYH6, LOC124904411, PVALEF, LY6L, PPDPFL, RNF227, CCDC187, PLAAT4, MYOCOS, GIPC3, TMOD4, SYT15, GPR85,
LRRC72, ANKRD42-DT, AMBP, NXPE4, TRIM63, IRF5, CLDN9, PCDHB10, PCDHB11, PCDHA3, LOC390937, C3orf80, CALCA, TIMD4, FMR1NB, SASH3, PLB1, GJD2, GLP2R, OVOL3, UROC1, CBLN3, COL6A6, ELAVL4, TMEM132C,
COX6A2, FNDC1, C20orf144, ZNF366, APOH, ZC3H11D, IL9R, BMX, MCIDAS, LRRIQ3, GBA3, CD200R1, KRT17, MAGEB17, RASL11A, IL12A, FZD1, NUTM2A, CCL25, AGXT2, COL6A5, MAMLD1, TCP11X2, NPBWR1, TAF7L,
KCNF1, HMGCS2, CALHM1, MS4A7, RNASE11, KLHL41, KLF1, IL19, TEKT5, RTBDN, CYP2A6, THTPA, CDK20, POU3F2, FUT5, LOXL4, TRAF3IP3, NYX, CEACAM20, ICAM5, NRGN, MYADML2, PASD1, ZC2HC1B, ARHGAP40,
FAM151A, RNASE6, FGF9, LMX1A, GOLGA8K, FAM9C, RIIAD1, HEPACAM, ADAM20, NPAS4, PGR, CD27, CHAT, LY9, SH2D1A, DCN, PSMA8, GSTA2, CSF1R, TPPP2, SLX1A, EPHB1, SLC26A3, SP140L, MYO1D,
DPYSL2, NDUFV3, COL4A1, ALG6, DDX31, TM2D3, NISCH, LDB2, BORCS5, ZNF678, RAP2A, CACNA1C, COMMD6, FABP7, RAVER2, CENPW, BTBD7, EMSY, IDE, BAZ2B, S1PR2, CD40, SGCB, ZBED5, MVB12A,
ENPP3, RPS21-DT, AURKC, APOBEC3G, STK31, C6orf58, GOLT1B, RPS11, SLA, GTF2A1, SURF4, STAG1, C1GALT1, SGPL1, WWC3, MT1G, VCPIP1, GLYR1, ZKSCAN5, ZNF652, BRD3, ELP4, TMEM267, TP53, C11orf24,
SLC12A8, SEC24D, UBXN11, MGAT3, EDA, IRF6, CYTH2, FBXO34, PPP1CB, MESP2, SAP25, ADSS2, KDM7A, CWC27, TCF7L1, CUTA

Decreased expression (98):
POU2F3 NR2E3 THAP7 ZNF350 SLC16A10 MYO1H ICAM1 ARHGDIB LDHAL6A FSTL3 ULBP3 PPEF1 C8orf48 RSPH14 IFI27 ACADL WNT3A ALPK2 REN HCST HPCAL4 DNAJC5G IL4I1 OVGP1 TP53INP2
HAL ITGB3 ABO RASGRP3 HSD17B1 MGAM ABCB1 ANKRD65 GDPD3 TTBK1 VN1R1 ZNF703 SMAD5 EIF1 SLC7A14 CFAP69 CRYZL2P-SEC16B FAM222A ARHGAP42 ZNF324 TSN ZNF737 GABRE PSRC1 SSH1
PARP4 CDKL3 APOBEC3D IL32 GPRASP3 SRI PLBD2 SELENOI MYO18B FCGBP SPOP FTCDNL1 CEP290 CKB FTCD MMP11 CHST10 MINPP1 L1TD1 TSFM PDE7A EEF1A1 FZD9 NCMAP CEL
HSD17B3 H2BC17 ADAM22 AP2M1 PCNA OTULINL SOX2 TSPAN12 H2BC10 SEC61G FLNB ABHD12B TEF VWA5B1 CHRM2 DHX29 ROCK2 ALDH16A1 FAM89B TP53RK CRIP3 KCP TAF7
